Organism: Homo sapiens
Source: Harmonizome dataset Tahoe Therapeutics Tahoe 100M Perturbation Atlas
Set type: drug perturbation
Association: gene-drug perturbation associations by differential expression of gene following drug perturbation
Measurement: gene expression by RNA-seq

Increased expression (100):
STAT1 CYP3A5 STS MYH9 DNAJC15 ARGLU1 FNDC3B SMAD3 PRKCA INTS6 RNF213 NPSR1 EGLN3 VCL PRELID2 ARHGAP26 APLP2 SP100 OAS2 PGK1 APOL1 SHB EFNB2 PTBP3 RAD51B
HCN1 TNFRSF21 MLPH SERINC5 DSPP IFNGR1 PLSCR2 PLOD2 ERRFI1 SPTBN1 EXT1 EIF2AK2 LIMA1 PTGR1 ERBIN MACC1 STK24 ATP10B STYXL2 SYNE2 ASPH FAT1 NFAT5 ADAR GBE1
ABCA1 ZMYND8 SORBS1 PARP14 MYH14 EPSTI1 VPS37B ENOX1 HNRNPA2B1 EPB41L1 ACSL5 OS9 GNPDA1 KLF5 ANKRD17 MYO10 NRIP1 PADI1 LNX1 LAMB3 CTNNA1 DSCAML1 NKD1 HNRNPA1 HSH2D
TBL1XR1 PDIA4 SAMD9 MAML2 PTPN12 B4GALT5 RIGI SAMD12 GAREM1 IGF1R ADAM10 PRKG1 ATP2C2 FKBP9 ACSL3 PARP9 CTNNB1 LRCH1 FMN1 MACF1 OAS1 KIF16B FZR1 DSCAM CTNND1

Decreased expression (100):
- TPT1 (tumor protein, translationally-controlled 1)
- GAPDH (glyceraldehyde-3-phosphate dehydrogenase)
- HSP90B1 (heat shock protein 90 beta family member 1)
- RPS6 (ribosomal protein S6)
- EGR1 (early growth response 1)
- RPL35A (ribosomal protein L35a)
- HLA-B (major histocompatibility complex, class I, B)
- RPLP1 (ribosomal protein lateral stalk subunit P1)
- B2M (beta-2-microglobulin)
- EZR (ezrin)
- RPL34 (ribosomal protein L34)
- HSPA5 (heat shock protein family A (Hsp70) member 5)
- N4BP2L2 (NEDD4 binding protein 2 like 2)
- EIF1 (eukaryotic translation initiation factor 1)
- FTL (ferritin light chain)
- SCD (stearoyl-CoA desaturase)
- AHI1 (Abelson helper integration site 1)
- MBNL2 (muscleblind like splicing regulator 2)
- GCLC (glutamate-cysteine ligase catalytic subunit)
- RPL19 (ribosomal protein L19)
- RPS8 (ribosomal protein S8)
- IRF1 (interferon regulatory factor 1)
- LCN2 (lipocalin 2)
- RPS19 (ribosomal protein S19)
- PDIA3 (protein disulfide isomerase family A member 3)
- FOS (Fos proto-oncogene, AP-1 transcription factor subunit)
- TMSB10 (thymosin beta 10)
- ANXA2 (annexin A2)
- RHOBTB3 (Rho related BTB domain containing 3)
- PERP (p53 apoptosis effector related to PMP22)
- POTEF (POTE ankyrin domain family member F)
- ASH1L (ASH1 like histone lysine methyltransferase)
- RPL23 (ribosomal protein L23)
- HMGB1 (high mobility group box 1)
- ANKHD1 (ankyrin repeat and KH domain containing 1)
- RPL12 (ribosomal protein L12)
- ARID4B (AT-rich interaction domain 4B)
- ERC2 (ELKS/RAB6-interacting/CAST family member 2)
- S100A10 (S100 calcium binding protein A10)
- GOLGA4 (golgin A4)
- ITPKC (inositol-trisphosphate 3-kinase C)
- ACTG1 (actin gamma 1)
- RPL37 (ribosomal protein L37)
- FOSB (FosB proto-oncogene, AP-1 transcription factor subunit)
- LOC102724023 (glutamine amidotransferase class 1 domain containing 3B)
- HLA-C (major histocompatibility complex, class I, C)
- PABPC1 (poly(A) binding protein cytoplasmic 1)
- PRRC2C (proline rich coiled-coil 2C)
- RPL31 (ribosomal protein L31)
- ZNF207 (zinc finger protein 207)
- RPL38 (ribosomal protein L38)
- NF1 (neurofibromin 1)
- COPB2 (coat protein complex I subunit beta 2)
- TXNRD1 (thioredoxin reductase 1)
- UFM1 (ubiquitin fold modifier 1)
- MORF4L2 (mortality factor 4 like 2)
- UGDH (UDP-glucose 6-dehydrogenase)
- RPL26 (ribosomal protein L26)
- PAN3 (poly(A) specific ribonuclease subunit PAN3)
- PIBF1 (progesterone immunomodulatory binding factor 1)
- RPS27 (ribosomal protein S27)
- YBX3 (Y-box binding protein 3)
- TMC5 (transmembrane channel like 5)
- UBR2 (ubiquitin protein ligase E3 component n-recognin 2)
- TTC3 (tetratricopeptide repeat domain 3)
- RPS24 (ribosomal protein S24)
- TSC22D1 (TSC22 domain family member 1)
- GOLPH3L (golgi phosphoprotein 3 like)
- S100A6 (S100 calcium binding protein A6)
- WDR45B (WD repeat domain 45B)
- HMGCS1 (3-hydroxy-3-methylglutaryl-CoA synthase 1)
- VDAC1 (voltage dependent anion channel 1)
- RPL36A (ribosomal protein L36a)
- RPS29 (ribosomal protein S29)
- TPR (translocated promoter region, nuclear basket protein)
- RPS25 (ribosomal protein S25)
- ANXA1 (annexin A1)
- SPDYA (speedy/RINGO cell cycle regulator family member A)
- SAMD4A (sterile alpha motif domain containing 4A)
- LMAN1 (lectin, mannose binding 1)
- PCCA (propionyl-CoA carboxylase subunit alpha)
- NT5C3A (5'-nucleotidase, cytosolic IIIA)
- FTH1 (ferritin heavy chain 1)
- PTMA (prothymosin alpha)
- NEDD9 (neural precursor cell expressed, developmentally down-regulated 9)
- RPS16 (ribosomal protein S16)
- NAMPT (nicotinamide phosphoribosyltransferase)
- SLC38A1 (solute carrier family 38 member 1)
- RPL32 (ribosomal protein L32)
- RPLP0 (ribosomal protein lateral stalk subunit P0)
- HDLBP (high density lipoprotein binding protein)
- UBL3 (ubiquitin like 3)
- HSP90AA1 (heat shock protein 90 alpha family class A member 1)
- HM13 (histocompatibility minor 13)
- CALM2 (calmodulin 2)
- AGR2 (anterior gradient 2, protein disulphide isomerase family member)
- P4HB (prolyl 4-hydroxylase subunit beta)
- NDRG1 (N-myc downstream regulated 1)
- FNBP4 (formin binding protein 4)
- S100A9 (S100 calcium binding protein A9)

Gene list: Crizotinib (hydrochloride)_COLO 205
Crizotinib (hydrochloride) perturbation in COLO 205 cell line (Tahoe Therapeutics)
